Organism: Homo sapiens
Source: Harmonizome dataset Carcinogenome Chemical Perturbation Carcinogenicity Signatures
Set type: small molecule perturbation
Association: gene-small molecule perturbation associations by differential expression of gene following small molecule perturbation
Measurement: gene expression by L1000 assay

Increased expression (944):
AGR2 COMP TBX2 WFS1 ADO PCNA DDN NRBF2 CDC45 GPER1 HSD17B11 ABHD4 CADM1 PXDNL WIF1 BMP4 TEC PTGS2 CHAF1B TRAIP ST6GALNAC2 KDM5D SMIM41 PRAMEF12 MROH7
TMSB4Y ZNF280B ISOC1 DCAF4 KCNC3 RGS9BP ITPKA AURKC HLA-DMA LGMN CXCR4 SPATA31A3 COL11A1 ZNF324B GALR3 GDAP2 ADARB2 DHRS2 ODF1 SUV39H1 CCKAR GFRA3 MYLK3 CRYBB3 TXNL4B
BZW2 POU3F4 RDH8 RSPH6A DNAH17 RYR2 PRRG3 CD69 SLC25A14 PPEF1 ANGPTL7 FGF8 PIGA GSG1 MAMLD1 KLHL29 MAG LYN PLEKHF1 ZNF197 RWDD3 FGFR4 HEYL AIRE COL14A1
ZNF586 USP9Y KLHL1 ACTL7B CST4 GSTM5 NXF3 RCVRN DRD4 GCHFR APOA2 GATA2 FAM124B BRS3 S1PR2 PRM2 TPSAB1 RAB17 ZNF35 ODAD2 ZDHHC6 CFAP69 GEMIN7 KDM4D SMR3B
CATSPERG KCNA10 DEFB126 KCNE1 ZNF365 OPRL1 MC3R ANKRD1 CST2 ITGAX FAIM2 TMEM109 CAMK1G MYOC ERCC6 SGCB PAX7 RLN2 ONECUT2 DDX3Y HTR5A SFRP4 LHX5 ACSL5 AKAP3
KBTBD4 HSFX2 CHRND CDX4 OMP CEP72 MYO3A RIMS1 TSSK2 OMD ZP2 TSSK1B P2RY6 TSNAXIP1 CT55 ACE2 CHRFAM7A HTR1B ZFR2 DDX4 PRMT7 IRGC TESK2 ZNF660-ZNF197 GSTT1
SLC25A17 CNMD MPIG6B PSMC3IP DSCC1 ADAM7 LTC4S FCGR1A UBR7 HSPA12A CASP7 GRM2 ZSCAN16 PDE11A NMUR1 STAT5A INSL3 MTSS2 GPR22 SSPN VLDLR PCBP3 SMCP HSD17B3 DMRT1
LAG3 ZNF211 ITM2A SP2 ACAA1 RGS11 ROM1 WDR91 DNAJB14 DCHS2 CBARP FGF22 GAST PIGZ CTNNA3 PAX1 PRKCQ SCN7A RASGRF1 SLC9A3 IL36A DGKG CST1 GLT8D2 PLSCR2
EIF1AY LGALS12 ETAA1 NTN1 SCN5A MRLN BNIP2 HYAL4 THBS4 SPEF1 ZPBP ZNF551 AGRP GTPBP8 SSTR1 PCYT1B NOVA2 LHX6 TRHR TAF11 ZNF304 PRH1-TAS2R14 SH3TC2 HIGD1B CLDN11
APOBEC3F SPACA9 LYZL6 PLS1 VPS33B BSPRY GLRA2 ICA1 TRPM8 ACSBG2 BTG4 PLEKHG5 ADAMTSL4 ZNF613 OR1D4 TRIM6-TRIM34 CHRNA3 ACRV1 MYH13 GCA GFOD1 OXCT2 FAM174B SDHAF3 SSTR4
KRT9 PRDM14 MAPK8IP1 PLSCR1 PRRX1 AP3M2 OR7C1 PYGM IQCB1 FOXH1 EMC10 DLX6 KRT3 CRYZ SERINC5 ALDH2 HOXB8 RCBTB2 DYNC1I1 RPGRIP1 MYL7 SNX11 KCNAB1 ZIC4 TNP1
H1-1 QTRT2 PTPRR H3-4 SLC9A7 EIF4ENIF1 EPHA5 VAMP7 KCNJ12 LY6G5C TFDP3 SMR3A TACR3 PCDH12 RXFP3 TSGA10 TULP2 ADRB1 CEND1 EFCAB6 KCNJ14 CISD1 RPL3L USP1 WNT3
DDAH1 QPCTL AMBN PMFBP1 DNAAF8 ODR4 DNAH6 CRHR2 CILP APOBEC2 IZUMO4 ADAM20 NRG2 MAP6D1 FAM163A NID2 GNG13 CYLC2 TMEM101 FGF20 CFAP46 RECQL EEF1AKMT3 SLC6A11 PPP1R2C
CNKSR1 SLC16A2 RFPL2 NPPB MYLIP UBE2D1 GABRQ PCDHA2 CD244 KCNH4 GUCY2D SCLY CST8 ELAC1 PGC SLC16A8 DNAH7 EDAR CTIF MIMS2 PRAMEF10 CPZ UNC5C GJA5 RNF208
THRA LOC124906280 CHRNE RBMXL2 PAPSS1 SETD6 TPSD1 SNCG SCN9A PGK2 FGF6 GPR25 ABI3BP TRIM46 GALNT1 NPY4R2 SCN10A GRM3 GSTT4 TMEM74B KCNA5 TCP11 GMEB1 ALDH1A1 KRT38
KLF15 KCTD11 BMP8B NHERF4 MYBPC2 POM121L2 ASIC3 FGF3 CDK5R1 ATXN7L1 DHRS7B CD101 IL9 SLC13A4 TDG KCNQ3 PDGFRL TEX2 KIF17 TSBP1 DTNB PCDH17 PRPS2 MYF6 NUDT19
IL4 MORC4 ACKR2 PHAF1 UPK3A KCNS3 ORM1 RGS4 H2BC6 ZNF79 CEACAM4 SH3GL3 FPGT-TNNI3K IL22 CACNA1B BNC2 IL7 CRYBB2 SLC25A4 TPO PACRG ZNF639 MAGEC3 UTY MEX3C
LOC107985101 OPN1SW PAPOLB CCN5 CACNA2D3 HDAC9 DNASE2B OLR1 NPY5R DAD1 MED31 MCF2 P2RY1 MPC2 ASCL3 IKZF4 FXYD7 BDKRB2 CCNO HOXD12 GPX5 ACVR2B C5 EDDM3A TRIM5
FCAR KRTAP2-3 RGL4 NPFF ANGPT4 SLC26A1 STXBP3 PPIB POU3F3 EFCC1 SLC9A2 SLC5A7 DIO3 GRIN2D EPHX1 GMPS CD300C DBH TREH GABRB2 CLTCL1 HSD17B2 KANSL2 OGFRL1 PEX13
GGCT SOD3 NUP62CL TVP23B PROS1 RPH3A HPGDS RFX1 SPATA31C1 CNKSR2 TBX21 KCNJ9 RESF1 IL5RA AOAH LRRC49 PLAC1 SLC24A4 ZFP91 NAALADL1 OLAH TTC21B TOB1 AMBP MRM2
POLI GNA12 CA4 DUSP28 GPATCH1 GNRH2 YEATS4 P2RY4 CHRM4 OVOL3 LGALS8 BCL2 GRK4 GRB10 PACC1 BDKRB1 NKG7 GPR6 GHR DCAF13 SMAD7 NLGN4Y MATN2 ZNF549 OXT
IFT81 PTGIR DUSP2 AGBL2 ZNRF4 CCDC40 PANX1 RPA4 ADRA1D OSBPL7 TEX28 SLC6A13 FRS3 THSD1 CHRNA2 NPC1L1 CDKL5 ENPP4 ZBTB44 TIPIN BRDT OR10C1 LOC128966610 MYH7B IGHMBP2
EFHD1 GOLGA7 GPR37L1 CACNG2 CD1B ISL1 TNP2 PLAAT4 RNF38 FGF7 ORM2 SPINK1 PDZD8 PRAMEF26 FBXO41 TLX3 PARD6B ZNF8 JHY CDH22 IFNA6 LOC124900193 ABCA4 CPLANE2 CCDC70
OR10H1 VSTM4 ATXN3L CFAP74 GATA3 DLC1 TAS2R3 NSMAF AKAP4 PLAAT3 THSD7A ATP2C1 LMO7 EYA3 CD2 COIL CLDN4 TP53TG5 PRDM11 DGKQ SHH ZNF134 ZNF329 GPR4 ZNF222
EMILIN2 IHH FAM50B DNAI4 EDDM3B SCGB1A1 ZMYND10 CRY2 TESC EDA2R AOC2 GP9 RAB40A CNRIP1 ZNF562 HOXA6 CETN3 FNDC11 COPS3 SPRR3 RAB3B NINJ2 CMKLR1 ANKRD34C CTRC
ZSCAN18 ANO3 PCDHB1 PARP11 PITPNM3 GATA4 TPGS2 LMO1 FN3KRP KHDRBS2 AARSD1 COL5A2 TBL2 GALR2 AUNIP ZFPM1 CFAP45 CACNA1S ADGB GK2 ANXA9 PADI1 UCP3 TSKS GABRG3
OCM2 KCNQ4 STYK1 PAX4 OBP2B GRK1 CASD1 APOB GBX1 GLUL ANKMY2 SLC52A1 SBDS CER1 ADAMTS8 KRT13 NT5M LRCH1 DGKB CNTFR HSPA1L NECAP1 CTR9 PRR16 RNF139
GRIK4 CPNE6 LOC124906741 MCTP2 HCN4 AVIL RAD51D CEMP1 PRDM4 EFR3B HCN2 CRISP2 MATN4 PDZD7 NCR1 PDE6A PDHA2 SEMA6B TSPAN2 PPIH HERC3 LPGAT1 CHRNG CILK1 TNNT3
PDGFRA ATP2B3 OR10H2 C2CD2 PLCH1 KRT37 OR7A17 PHEX OR5I1 KLHL7 KERA RNF8 RPL10L CHIC2 RRAGB POU6F1 SOX14 NTN3 NPBWR2 POLE2 FN3K IL3 AGTR2 COL19A1 CACNB4
EDNRA HTR3A DCAKD SLC5A1 H2AP BBS7 HNF1B PAQR3 MYL3 TRAPPC11 ZNF350 SERPINA1 TBX10 CDC6 MTNR1A OGN DACT1 KLHL2 CENPS-CORT PSMD11 PHYHIP TTC39A ROS1 ENTPD3 TBXT
SCNN1D AQP7 KCNK5 PSG11 PHOX2A OR11A1 KCNJ4 LRIT1 TMPRSS3 SLC2A14 SARDH FBXO24 POU4F2 ZNF749 CRY1 ZBTB7C MYH2 RAPSN MPL CACNA1F ARHGAP28 TAF5 CPA4 HTR1A CSPG5
FKBP14 AZIN2 ZNF614 GUCY1A2 INSL4 COL21A1 NEU3 LIN7A DTX4 ZNF442 CABP2 COL5A3 KRT33B GPR173 MGAM2 SMAD9 TLN2 CAV3 NPAP1 BBS9 RTN3 GJD2 MAP9 ZNF548 SPAG8
AMH ADCYAP1R1 PCDHGA1 LOC107987479 SLC66A3 XCR1 FRAS1 SMPDL3B TMEM151B MANSC1 KCNIP2 GSAP PRDM9 KRT76 IL12RB1 TFAP2B ADAM18 PPCDC OR2S2 KCNC1 ID2 SLC2A3 KCNJ2 GABRD CASS4
SPINT4 CPLANE1 WNT2B EDIL3 TDRD1 PRDM16 MAB21L4 TEK PDK3 DAPL1 HTN3 NKX2-8 UPK1A GCGR TREX2 GDF5 GPR75 PRSS50 NUP107 BFSP1 SPRY1 PTPN21 HCRTR1 TF WFDC2
BTN1A1 INO80D SYNGR4 PDE6B STAP2 FOXN1 ANKMY1 PGAP4 TRDMT1 ZMAT4 EOLA1 INSL6 LIN7B AMHR2 CFAP44 MAGEB3 NFKBIE CHRNB3 SMUG1 RIBC2 EPN3 ACTL7A GPR63 PMAIP1 TNMD
DMBT1 CHST1 YIPF1 OR1E1 COL11A2 GZMH DRD1 ZKSCAN7 EVX1 ETV2 RAP1GAP RXYLT1 RFX2 SUCO NACAD CDH2 SART3 ADAMTS6 BARX2 HTR3B LRRC36 KISS1 ANKRD37 SPAG16 CDH20
GGTLC1 CCKBR MYO1F THOC1 DNAI7 UBQLN3 SSX3 DKK4 CRISP1 OBI1 TDRKH SOX21 ADAMTS13 ASGR2 CLCN1 SNED1 POMK KSR1 CCNDBP1 TASP1 MELTF MS4A2 CAMK2A USP27X EIF4E2
GPR50 RNF25 SCRT1 FOLH1 PTCD2 MAPK4 TRIM2 RORB FER ACSM1 JPH3 CLXN RLBP1 GNG3 OR52A1 KRT19 PRR7 CCIN DNAJC22

Decreased expression (245):
PLK1 CDC20 KRT14 UBE2C HMG20B KIF20A MT1X CCNB1 CRK COG2 NPDC1 DCK DDIT4 TUBA4A BASP1 GRWD1 ADGRE5 PUF60 NUSAP1 CDC25B PSRC1 TOP2A TPX2 PLOD3 ASPM
NT5DC2 HMMR SMARCD2 GNAI2 MT2A ETFB ACTN4 BIRC5 GFUS OXA1L AURKA ECH1 KIF14 TNIP1 RNF40 NRIP1 CARM1 PTTG1 LYRM2 STUB1 G3BP1 TARBP1 MSMO1 TIMM9 FABP5
ATOX1 HSD17B10 SETD5 MRPS16 TARS2 MOGAT1 TKT LDHD DLGAP5 DEPDC1 BCKDHA DENND4C POLD4 AKT1 BCKDK GRINA MNT WASF2 UBE2V1 HACD3 FPGS CCDC86 NCAPH TERF2 UQCR10
BFAR NCOA3 MVP MBOAT2 NCAPD2 SCYL2 RNF187 UBFD1 PACSIN2 LAP3 ATP5F1E DNAJC1 TRAPPC3 UBE2S MKI67 YME1L1 PSMD8 CDKN3 HSPB1 IMP4 RBM42 EIF4EBP3 DARS2 NDUFS2 CENPA
PSMD2 ILK ITGA6 TUBB6 MT1G MT1F SUN2 FLNA DCAF10 ZYX MZT2A ARFIP2 HSPD1 DYNC1I2 ANKRD10 PYCR1 DLST EXOC5 IRAK1 ITFG1 TBC1D10B GNB2 RPL18A MRPL4 CLUH
AURKB TPM4 MRPL12 NDUFA9 COG7 SLC50A1 KIF2C C2CD5 RNF167 LPP HMGA1 MRPL24 GSK3B TM9SF3 RND3 ACTN1 DIPK1A DCTN4 XPO7 CXCL12 EPHB4 MAPKAPK2 EIF4G1 CDCA8 MT1H
XPO6 ATP5MC3 MAGI1 PSMD6 KLF7 EIF3I DHX38 CDC42BPB GPSM3 PLCB3 ATP6V0B LYPLA1 OSBPL11 HGS VAC14 RPS6KA4 NOL9 AXIN1 NFKBIA RANBP10 LOC112694756 MAP7D1 TCL1A GABARAP IMMT
CA2 PFN1 ACTR1B MRPS2 CHMP7 CCNB2 LIMA1 RPS6KB1 SREBF1 PBK MT1E ATF5 ETHE1 CXCL13 RBM6 RBM10 TFAP2C HSPA8 UBA1 PRMT1 MYBBP1A TUFM C1QBP IRF8 ETF1
CTDNEP1 EGLN2 UQCRC1 ARFGEF2 ERCC1 SORBS3 ARHGEF1 LARP1 SH3GL1 MCL1 SPAG7 FAH NRBP1 SH3D19 MDH1 POLR3E PHACTR4 MZT2B DNAJA3 PPP1R14B HEATR1 CDCA4 PTOV1 YIF1A CAP1
SPATS2 HELZ ACOD1 NIPSNAP1 UQCC1 KIFC1 RFTN1 ITCH RSL1D1 ADGRA3 PRRC2A SCARB1 SEC61A1 WAC WDR82 GNAS ATP5F1D CCNI MGLL PARN

Gene set: CRCGN016_MCF10A.TP53.M_24H:O20
tegafur 34.0 um perturbation at 24 h in MCF10A.TP53.M (Carcinogenome)
